Gene list: CRCGN017_MCF10A.WT.HP_24H:M02
Species: Homo sapiens
Database: Harmonizome dataset Carcinogenome Chemical Perturbation Carcinogenicity Signatures
Description: benzofuran 34.26 um perturbation at 24 h in MCF10A.WT.HP (Carcinogenome)
Set type: small molecule perturbation
Association: gene-small molecule perturbation associations by differential expression of gene following small molecule perturbation
Measurement: gene expression by L1000 assay

Increased expression (16):
SPAG4, CASP2, HBA1, HBB, CHMP6, XAB2, TCTN1, ASL, MTA2, GPATCH8, ADGRE5, PLCB3, THNSL2, RAB8A, DCUN1D4, IGF2BP2

Decreased expression (15):
- ITFG1 (integrin alpha FG-GAP repeat containing 1)
- BASP1 (brain abundant membrane attached signal protein 1)
- MRPS16 (mitochondrial ribosomal protein S16)
- TRAPPC3 (trafficking protein particle complex subunit 3)
- DSG2 (desmoglein 2)
- CD44 (CD44 molecule (IN blood group))
- CD58 (CD58 molecule)
- PARP2 (poly(ADP-ribose) polymerase 2)
- ARID4B (AT-rich interaction domain 4B)
- PPP3CB (protein phosphatase 3 catalytic subunit beta)
- ATP1A4 (ATPase Na+/K+ transporting subunit alpha 4)
- TAF12 (TATA-box binding protein associated factor 12)
- UQCR10 (ubiquinol-cytochrome c reductase, complex III subunit X)
- PIK3C2B (phosphatidylinositol-4-phosphate 3-kinase catalytic subunit type 2 beta)
- CORO1A (coronin 1A)
